Set: A549_Lenalidomide_10nM_24h
Species: Homo sapiens
Database: Harmonizome dataset Sci-Plex Drug Perturbation Signatures
Description: Lenalidomide 10nM perturbation in A549 cell line at 24h timepoint (Sci-Plex)
Set type: drug perturbation
Association: gene-drug perturbation associations by differential expression of gene following drug perturbation
Measurement: gene expression by RNA-seq

Increased expression (500):
ALDH3A1, FTL, ACTN4, PRKDC, KRT8, RAB10, FLNB, GAPDH, ASPH, KRT81, KRT18, HSP90AA1, PKM, MAP1B, VCL, GPX2, XPO1, ROCK2, WWTR1, VEZT, ANXA1, SCD, MUC5AC, NCOA3, MPRIP,
HECW1, SPIDR, KDELR1, SLC23A1, ENO1, MACF1, MRPL13, RPS19, ACLY, ABHD12, SEPTIN9, DNAJC5, AAK1, IGF1R, CENPF, CYRIB, COX8A, PUM3, CENPP, TEAD1, AHNAK, PDZD8, SMYD3, UTRN, CD81,
UBR5, BRCA1, CHD9, FTH1, TNRC18, TOP2A, RPL23A, PYGB, SRPK2, S100A6, BAZ1B, ATRX, TPR, CAVIN1, ZNF609, HSP90B1, AHNAK2, AFG2A, POLK, LDHB, TOB1, RPS6, TNKS, HSPA4, MLEC,
TMBIM6, OSBPL10, DSPP, CUL3, SDC1, GNPDA1, TLN1, RNGTT, RPLP0, NACC2, MYO5A, TUBB, RPL28, HSPD1, GCLM, DEK, WNT7B, SLC38A1, PRRC2C, FMN1, SRRM2, RPL27A, RTTN, AMMECR1, DHDDS,
KIF18B, MYO1B, KMT2C, PA2G4, CCNT1, MGST1, TFCP2, ABCC2, FAT1, GNAS, TPI1, ZNF148, NUDT5, SMG1, ASXL2, STK4, IGF2BP1, TXN2, PEAK1, HSPH1, HELZ, MAML3, PSD3, PDE4B, TJP1,
LUZP1, CLTC, RBBP5, GANAB, NCOR1, PAWR, PTPN13, IGSF11, MRPS27, SEC62, RBFOX2, IDE, PRKD2, HERC2, PTMA, RDX, JMJD1C, IPO7, ANLN, KIF13A, LRP6, SERBP1, TRIM26, EEF2, NRCAM,
CLEC16A, BSG, MYO19, HERC1, TGOLN2, BDP1, CEACAM6, DDX46, COL5A2, ATP8B1, CHCHD3, PLEKHA7, SETX, PIK3CB, TMEM41B, MBNL1, BBX, HM13, CENPE, VGLL4, NOLC1, NUP54, SMG6, CEP350, POLA2,
HNF1A, UBAC2, MRPS11, LMTK2, CPT1A, HMGB1, AURKA, FAM13A, VIM, WDHD1, EREG, UCK2, TUBA1C, TBC1D14, TANC1, DMXL2, CPLX2, PABPC1, NFIB, POLR1A, MBD5, PCDHB16, MKI67, FANCI, ARHGAP11B,
WASHC4, PCF11, ADAM10, WBP11, IKBKB, NR6A1, TKT, ZNF592, EPRS1, RBM15, PTPRJ, INTS1, BCL2L1, PRKCE, TCERG1, POTEF, SPOP, RNF38, RPL7L1, PTPN9, SMC3, KAT6B, RPS20, ASPM, CBX5,
KRT19, FN1, DST, MIB1, MLLT3, PPIL2, SRGAP1, CHD1, HNF1B, TPM3, RRM1, TMEM181, RPLP2, UBAP1, PARPBP, CANX, MARK2, RABEP1, HERC4, HSP90AB1, S100A10, SSR3, COMMD1, GGNBP2, GRB2,
NEDD4L, BIRC5, TICRR, PRPF38B, WWC1, COBL, PSMA4, SOCS4, PRELID2, ALMS1, SFTPA2, ZFYVE16, KLHL22, JAK1, RNASE3, DNAJC22, UBE2E2, SMARCA2, BUD31, CCSER2, NSD1, ATP2B1, DNM2, HLCS, NIPSNAP2,
ASTN2, RRBP1, MYEOV, RPS6KC1, SHCBP1, GYS1, HNRNPM, HEATR1, AREG, SIL1, CTNNBL1, BCLAF1, TRIOBP, MRPS33, RANGAP1, CPEB2, LIMS1, SLC39A10, SMU1, SIPA1L1, COX5A, ZMYM4, KARS1, DOCK9, EXT1,
KPNA2, MAN1A2, TRIM44, DCBLD1, UBAP2L, TASOR2, ERGIC2, ZNF281, RFX7, SLCO3A1, RPS24, FAM120A, ATP5MC2, PSMD1, FNBP1L, RCOR1, MAP4K5, HEATR5B, MDM2, FBXO42, USP15, EMP2, PRR11, PARVA, NAT8,
SFT2D2, HTATSF1, CLOCK, NUMA1, TULP3, EXOSC8, COP1, CSNK1D, YAP1, CCT3, KDM5A, BASP1, DDRGK1, MAP2K6, KPNA4, IWS1, PLXNB1, FIGN, RAPGEF1, EPDR1, PPP2R2C, WDR27, SMC1A, TET2, RACK1,
LHFPL2, GGA2, B4GALT5, ADNP, NETO2, CCNF, CALM2, PSMC4, GTF2A1, SMG5, CXXC1, YARS1, ALDH1A1, RNFT2, TRAPPC9, RNF169, DUSP4, CALR, ITPRID2, MCM6, SRRM1, SYNGAP1, NEK4, PRKAR2A, GMCL1,
PARD3, EVL, BUB1, CPA6, ZNF629, B3GAT3, G3BP1, NOTCH3, ANAPC16, ARB2A, ARL6IP1, RECK, EXOC4, LIN52, UBE2G1, RBMS1, NDUFB1, MIER1, UBL4A, CAND1, CHURC1-FNTB, ATG10, FAM177A1, TP53I11, UQCRFS1,
HMMR, PHF3, TM4SF18, TUBD1, PLEC, SEC24A, CUL5, JAKMIP3, HSPA5, FANCL, NASP, COX5B, HECTD1, TPD52, PBX3, AP1G1, HEBP1, SAPCD2, FBXO34, EBF1, XPO7, PLXNA2, COA1, MARCKS, NCKAP1,
NARS2, DZIP1, NUP188, CDIN1, EIF3H, EZR, PICALM, BCAP31, DIP2B, METTL5, RPL7, RPS27A, SCARB1, RIC8B, ABR, TOMM20, METTL8, IP6K2, MEF2A, ARFIP1, PBX1, COX11, MAP7, PPP4R3B, SLC31A1,
PTAR1, ITCH, STT3B, MASTL, SLC25A24, INTS10, MICU1, VPS13A, ANO6, UGDH, MTG2, CCND1, COX6A1, GXYLT1, USP47, CHEK1, MYLK, LRRC41, STRBP, UHMK1, CALD1, GPBP1, MTR, ATP5F1A, L3HYPDH,
B3GALNT2, NPM1, GART, AKR1B10, UBE2H, NTMT1, PAIP2, IFT54, TNS2, SEC24B, ANXA11, VEZF1, LIMK2, CPNE4, OPA3, PPCDC, SYPL1, HIVEP2, CNOT9, CLIC1, YIPF5, KNL1, SELENOI, PITPNM2, RTN4

Decreased expression (500):
CNTN1, RHPN2, THSD4, BCAS3, MTUS1, BMPR1B, KANSL1, CNTNAP3B, ABCC3, LPGAT1, PDE8A, CACNA1D, AKAP13, NFAT5, GPRC5A, TFPI, APP, NRG1, TBC1D8, TPM4, SHANK2, GPCPD1, THSD7A, PDE4D, ERC2,
TTC28, ATE1, GRAMD1B, MKLN1, RICTOR, MUC5B, ZMYM2, GMDS, RERE, KANK1, LRP10, TM4SF1, SQSTM1, PTPRK, PRKCA, SIPA1L3, EIF4G3, ITGB5, CP, COL4A5, LRP1B, MYO1E, THRB, MTCL1, CUX1,
EFTUD2, CSGALNACT1, ARHGAP26, NTN4, EVA1C, PLA2G4A, ACYP2, FRMD3, PLAUR, FOSL1, ANK3, DOCK5, ABCC1, SND1, GFPT1, SERINC5, LGALS12, TGFBR2, SIK3, JUP, ASH1L, CYB5B, AVPI1, PALLD, KCNT2,
RHOBTB1, MED13L, DNPEP, YWHAQ, RARRES1, EIF3A, CALU, SYT1, EPHX1, PDXK, TNS3, IMMT, LRRFIP2, PCCA, SEPTIN6, RBM6, CAPNS1, CAMKMT, CBFA2T2, KYNU, RPL35, MAP4, ZDHHC17, FAM107B, PDE10A,
SERPINA2, HIP1, BIRC6, TSG101, FLNA, MYO10, KMT5B, CACNA2D1, P4HB, AUTS2, EXOC6, PTK2, AHI1, DOCK4, BRAF, CNTNAP3, GATAD2B, NHSL1, SLTM, USP36, MYO5C, TMEM135, TNFSF15, PAFAH1B1, ANTXR1,
OSBPL3, ARHGEF28, ANXA2, VCAN, ARID4B, HSPA9, SBF2, PCDH9, PCBP2, CEMIP2, HP1BP3, FOXP1, IGFBP4, LRMDA, MED13, TACC2, ZMAT4, SYAP1, OLA1, DNAH14, CAMSAP2, ZBTB20, ARHGAP18, DAPK1, RNF19A,
ARHGAP1, PM20D1, CRK, PLCB1, KIFC3, SLC35F3, LGR4, SLC38A9, SETBP1, YWHAZ, NUDCD3, CACNG8, RASAL2, BCAS1, SHLD1, CNNM2, DPP8, SRP54, PPP4R1, MYO18A, LUC7L, INPP4A, SDCCAG8, ANKRD17, CLIP2,
TMC5, TNRC6B, PCED1B, RPL23, ZFHX3, NCOA2, PITRM1, ETF1, SLC3A2, MIA2, ATXN2, WWP2, ITSN1, SMAD2, NFE2L2, AKR1C3, CD2AP, YWHAE, DGKH, TMOD3, DENND4A, GALNT15, ATOSA, SLC12A2, SPPL2A,
DSTN, ARL15, RNF217, PTGR1, BMERB1, BRWD1, MUSK, TTC3, CEP170, RCC1, PPP2R5E, TRIP12, TMEM165, KIF21A, CSE1L, MISP, RETREG3, CLASP1, ACSL3, GLIS3, TMEM87A, WWC2, MBD4, CBR4, KDM5B,
DNAAF9, MAGI3, VSIG10, SREBF2, TP63, RAP1GAP2, MVP, MAPK1IP1L, SPRED2, SNRNP70, LTBP1, FBXO17, KTN1, TOR1AIP1, UBAP2, MGRN1, TANC2, EPS15L1, HDAC8, AMOTL1, NUFIP2, BTN3A3, NR2C2, DENND1A, RHEB,
RBL2, BTBD7, RRP12, TM9SF3, PHTF2, ARTN, DNAJC11, FUBP3, RPS14, RDH10, RB1CC1, PLEKHH2, KLHL5, TXNRD1, LMNA, ZNRF3, TNFRSF1A, NAMPT, SGPP1, GOLPH3L, TRPM7, ERRFI1, SNAP25, MORF4L1, HSD17B14,
PLCH1, HEATR5A, ARHGAP17, RAD51B, KCMF1, GORASP2, CHD8, RABGAP1L, ANAPC5, VRK3, RUFY1, RPN2, SOAT1, TULP4, APPBP2, USP3, POFUT3, IKBIP, TMEM65, ABCC4, LONP2, MAPK8, GNE, PTGES3, PARG,
ATP13A3, PHACTR4, PDCD4, BHLHE40, PCMTD1, CSNK2A2, RPS11, DHX57, PRKAR1B, SFPQ, SKIL, WDPCP, ELL2, PIGO, PRKD3, PAN3, LASP1, RNF145, RALGAPA2, PPP6R1, NPAS2, PLK2, CLIP1, MAGT1, SRSF10,
CCDC146, SH3PXD2A, CLMN, ARHGAP9, R3HDM2, CFDP1, VMP1, LDLR, NAV1, ARHGAP12, MYO9A, KIF3A, CUL1, LITAF, MSRA, KIF16B, CCDC80, SRSF11, NEDD4, CCDC97, UTP6, NR4A2, RPS10, SUMF1, POC1B,
TM4SF20, PIGU, TNFAIP8, ECPAS, CHD7, TESC, SMIM14, CTNNB1, MCPH1, SERINC1, LLGL2, DNAJC13, TTC6, DCBLD2, UNC13B, TC2N, RARS1, MITF, GSR, NR1D2, ATXN3, NR4A1, ARL4C, CASTOR2, PELI2,
CCT4, SLC2A13, STXBP5, SPAG9, BAIAP2L1, GARRE1, LRRK2, CDK19, FGG, ARSL, WRN, BMPR1A, UBASH3B, EPB41L4A, DCUN1D4, ACBD6, NAA25, PCNX2, FYCO1, PPFIBP1, EAPP, SETDB1, CAPZB, NEO1, NIN,
HABP4, IREB2, RBM5, SLC25A13, KIF3B, DOCK10, OPHN1, KRIT1, DLG1, NCOA6, KLF13, CORO2A, LTBR, GPHN, GSE1, VHL, SRC, BMPR2, PLD3, DNAJA1, PLPP3, ATP6V1D, ATP6V0E1, RPS5, RAB11A,
CTDNEP1, ZKSCAN1, RAB5A, SLC38A10, TCF7L2, AP1S3, FAM222B, RBPMS, SUPT6H, ANKS1A, PPFIA1, TOGARAM1, PDLIM1, EYA4, CTSA, HEXA, UBE2J2, RIOK1, PPM1B, CLIP4, PRKAA1, KDM3A, SLC20A2, STAT3, SF3B3,
MAP3K5, ELMO1, QTRT2, REV3L, PPIA, BMP6, KLHL8, ZP3, PXMP2, PPP1R21, TM9SF4, FCHSD2, AKAP10, NDUFB7, C2CD5, ENOSF1, EML4, CDC42BPA, APIP, UBTD2, BOD1L1, MTHFD1L, PRPF8, YAF2, USP54,
LIPH, BRD10, PFKP, FTCDNL1, ADAM23, PRKCSH, ZNF532, WDR45B, PLPP1, ARRB1, NFIA, ORAI2, CPSF6, SERPINE1, DGKE, ARMCX5-GPRASP2, EFL1, PDCD6IP, FSD1L, R3HDM1, N4BP2L2, PRKACB, SHTN1, ECE1, ALPK2
